Dexloxiglumide
Homo sapiens, Enrichr library LINCS L1000 Chem Pert Consensus Sigs

Set type: genes differentially expressed after treatment with a drug or compound
Resource: https://maayanlab.cloud/sigcom-lincs/#/Download

Up-regulated or higher (244):
PAGE4, HPGDS, ADORA2B, P2RY14, TUBB4A, GZMB, GZMH, SSX1, USP18, TGFB1I1, S100A9, NXN, NUSAP1, HPGD, ZNF277, SUB1, CCDC86, TNNC2, TNC, OGFOD3, IL2RB, B4GALT3, SPON1, MYBPC1, POLR1D,
ATP6V1D, YBX3, XAF1, PDLIM3, TMEM267, MAGEB2, DES, TSPAN12, MMP11, TIMM17A, KDM5D, AMDHD2, ACTC1, PGC, NES, NKG7, TLK2, PRMT1, BSG, PSMD3, TMSB15A, PBXIP1, PPP5C, NUPR1, C3,
KLHL41, MICAL3, SPRY1, CDK2AP1, IMPA2, TMEM158, BPGM, SMTN, KRT6A, ADAMDEC1, BLVRB, C1QA, HOXB2, KCNK3, DMPK, PDCD6, PCNA, POP4, TRAPPC3, KANK2, GSAP, FIS1, SPON2, MAPK9, MCOLN1,
GCLC, CD320, TTN, CD14, ENO2, GZMA, CHI3L1, CALD1, PITX1, BAG2, LMO4, PTGES2, MAPKAPK2, ACTA1, PTCH1, SH3GLB2, SERPINB3, RPL10, CDKN2A, IDH3A, ADA, NT5DC2, OPN3, SCEL, SLC25A4,
POLE2, HILPDA, LAMA4, PCLAF, TGFBI, SLC25A11, RAMP1, MLPH, HOXA11, GRAMD4, GEM, CA3, CDC34, ASNS, GPATCH8, CHST2, ELP5, CHERP, HSPB6, SERPINB4, COL4A5, TCTA, ANKRD10, CA12, KCNMB1,
PRL, EIF1AY, CKM, PPIC, ALDH3A1, RTN2, CHI3L2, CENPU, MS4A6A, DUSP5, MRPL12, CNPY3, RRP15, ITGA7, PACSIN2, IFI44L, P4HB, TRIB2, SLC1A3, RHOA, ACADVL, CD8A, PGGHG, LGALS2, HOPX,
CYBC1, ABHD17A, FCER1G, SMAD7, HSPB8, LTF, GPX1, EML3, SNCAIP, CD2, GRIA2, CHST12, ELP1, HMG20B, C1S, ENPP2, GTF2A2, LGR5, CP, FAM3C, CXCL10, SDHAF3, SNX10, DUSP14, PTP4A3,
CPSF4, MSX1, PRR5, FBN2, EZH2, CAMK1, C1QB, SETBP1, CXCL13, CDC45, PRF1, SELENOP, HMGCS1, SERPINF1, ALDH1A1, TMEM259, BRIX1, SMCHD1, TCF4, IL32, AP5M1, AIM2, SNRPB, UBE2S, RPS4Y1,
UBE2M, SERPINB9, TYMS, TGM2, NAPA, MCM6, SIAH2, SERPING1, DUSP2, SMYD3, PDHX, PLOD2, PKIG, IRF8, RBPMS, VEGFA, KCNN2, STK38L, CKB, XCL1, FCER2, GNLY, U2AF2, GSTA4, CMTR1,
WDR70, FLOT1, ECI2, KRT16, FKBP11, BIN2, MED24, MAP2K2, TNFSF10, PMP22, ALDH3A2, HSPB7, MUC5B, LRIG1, MICU2, LGALS8, SLN, BCHE, COLEC12

Down-regulated or lower (246):
ACAT2, ACTA2, ACVR1B, ADA2, ADAM17, ADAT1, ADD3, ADGRG6, ADIRF, AHCY, AHR, ALCAM, ALDH5A1, ALDOA, ANAPC13, ANXA1, ANXA3, AQP1, AREG, ARHGAP32, ARL6IP1, ARNT2, ATIC, ATP6V0B, ATP6V1H,
ATP8B1, AUTS2, AZIN1, BBX, BICC1, BMP6, C7, CAB39, CASP2, CAST, CBFB, CCNI, CD93, CDH1, CDKN1A, CDKN1B, CDV3, CEACAM6, CEP57, CFD, CHST15, CIRBP, CLC, CMPK1, CNOT9,
COLEC11, CPE, CPNE1, CRABP1, CRISPLD2, CRYBG1, CSE1L, CSGALNACT1, CTSS, CXADR, CXCL12, CYP4B1, DDB2, DDIT4, DDX21, DEFA4, DEFB1, DIAPH2, DKK1, DKK3, DNAJB4, DPYSL3, DSG2, DYNC1I2, EFCAB14,
EIF2S3, EIF5, EIF5A, ELF1, EPB41L4B, EPCAM, ERAP1, ERAP2, ERP44, ESRP1, FABP1, FABP4, FAIM, FAM171A1, FBP1, FERMT1, FEZ1, FGFR3, FKBP5, FLRT3, FN1, FTO, FUBP1, G0S2, GNG5,
GPX2, GRAMD1C, GSTM3, HAL, HAT1, HMGN1, HOXD1, HSPA1A, HSPD1, HSPH1, HTRA1, ID1, IGF2BP2, IL1R1, IRX5, KCNJ15, KCNJ16, KIF14, KLF2, KRT19, KRT5, LEFTY1, LPL, LSM5, LY75,
MAL, MAP1LC3B, MAP4K4, MARCKS, MBNL1, MFAP3L, MGAM, MKNK2, MMP3, MPC1, MPO, MRPL18, MT1F, MT1H, MT1HL1, MT2A, MYO1B, NEBL, NET1, NFATC4, NFIB, NGRN, NMI, NOLC1, NT5E,
NTRK2, NUP93, OSBPL11, OSBPL9, PABPC3, PABPC4, PAPSS2, PBX3, PCDH9, PCM1, PDCD4, PDE4B, PEBP1, PELI1, PHF20, PHLDA1, PIP4K2C, PJA2, PLEKHM1, PLLP, PLPBP, POLR2K, PPP3CA, PRKACB, PRR13,
PSMA7, PTX3, QPRT, RASA4, RBM34, RBMS1, RCN1, RIPK2, RNF38, RPS27L, RPS6KA2, S100A10, S100P, SARAF, SC5D, SCUBE2, SDC4, SET, SFPQ, SH3BP5, SH3YL1, SKAP2, SLC2A10, SLC35E3, SLC39A8,
SLCO3A1, SMARCC1, SMC1A, SORL1, SPARC, SPINK1, SPINT1, SPINT2, STT3A, STXBP2, SURF1, SYNJ1, TACSTD2, TCEAL2, TCP1, TFDP1, TFPI2, TGFA, THBD, THBS1, THBS2, TLR4, TM9SF2, TMBIM6, TMEM50B,
TMT1A, TOB1, TPBG, TSPAN8, TSPYL5, TTPAL, UBE2E3, UGT2B28, UMOD, USP22, VAMP8, VAT1, VPS35, XRCC5, YWHAZ, ZC3H13, ZNF160, ZNF165, ZNF423, ZNF652, ZNF721
